Organism: Homo sapiens
Source: Enrichr library LINCS L1000 Chem Pert Consensus Sigs
Set type: genes differentially expressed after treatment with a drug or compound
Resource: https://maayanlab.cloud/sigcom-lincs/#/Download

Up-regulated or higher (246):
ABCC3, ACO1, ACP2, ACP5, ADAM28, ADD3, ADGRG2, AKAP7, AKR1B1, AKR7A2, ALOX5, ANPEP, ANXA11, APOD, AQP1, AREG, ARFGAP2, ARID1A, ARL4A, ARMCX6, ATP6V0A1, ATP6V0E2, ATP9A, AUTS2, BASP1,
BCR, BEX3, BHLHE41, BIN1, BRD4, BSCL2, CABIN1, CAMP, CCDC85B, CCL13, CCL18, CCL5, CDC20, CDS1, CFD, CFH, CHD8, CHI3L1, CHMP6, CHN2, CKAP4, CLC, CLMN, CLSTN1, COASY,
COCH, COMT, CPM, CPVL, CRTAM, CSGALNACT1, CST3, CST7, CTSO, CX3CL1, CXCL1, CXCL2, CXCL3, CXCL5, CXCL6, CYP1B1, DHRS11, DLGAP5, DRAP1, DUSP4, DYNLRB1, ELANE, ELF5, EML3, ENTPD3,
EPCAM, EPHX1, ERLIN1, EYA1, F12, F13A1, FADS2, FAM117A, FAM171A1, FGFR1, FGFR3, FKBP4, FOXG1, FUCA1, G6PD, GALE, GALNT11, GAS1, GCNT3, GGA2, GNG11, GOLGA8A, GPRC5B, GPX7, GSDMB,
GSTO1, HDDC2, HGSNAT, HLX, HS3ST1, HSPA1A, ICA1, IFT122, IGF2BP3, IGFBP2, IL1R1, IRF2, ITM2A, KAT6A, KRT15, LAMC2, LAPTM4B, LBP, LDHB, LGMN, LPAR1, LTBP3, LTF, LY75, MAF,
MAGED1, MDK, ME3, MED24, MGRN1, MITF, MLXIP, MMP2, MMP9, MPST, MRTFB, MS4A3, MSRA, MT1F, MT1M, MTCH2, MZT2A, NCAM1, NDRG2, NDUFA3, NDUFV1, NELFB, NFYC, NMB, NMT1,
NMU, NOTCH2, NOTCH2NLA, NR1H3, NRN1, NT5E, NUDCD3, OGFOD3, OLFM4, OS9, PA2G4, PANK2, PBX1, PCCA, PCSK1N, PDE9A, PDGFC, PER2, PFN2, PHLDA1, PIK3R1, PLBD1, PLOD2, PLPP3, PLTP,
PMP22, PNKP, POLR2A, PPIE, PPP1R1A, PRAME, PRKCSH, PROM1, PRSS21, PSMD3, PTGS2, QSOX1, RAB13, RALGDS, RAMP1, RNASE1, RPA2, RRAGD, S100A12, SAMM50, SEMA4C, SERPINB6, SF3A2, SFRP1, SIDT2,
SLC11A2, SLC15A2, SLC16A4, SLC25A11, SLC35E3, SLC38A6, SMAD1, STAMBP, STX4, SULT1A1, TCF4, TCIRG1, TCN1, TFF1, TFF3, TGFBR3, TIMP4, TMEM63A, TMT1A, TNC, TNFAIP8, TNFSF13, TOR3A, TRAP1, TRIM28,
TRIM44, TRIM68, TRPS1, TSC2, TSC22D1, TSKU, TSPO, TSPYL5, TWF2, UBE2E3, UCHL1, UCP2, UROD, USP14, VPS51, WBP1L, ZBTB16, ZDHHC4, ZER1, ZNF264, ZNF629

Down-regulated or lower (247):
ABCA8, ACLY, ACSL1, ALDH3B2, ANXA6, APOBEC3B, ARHGDIB, ASCC3, ASS1, ATAD2, ATF4, ATG3, AZGP1, AZIN1, BAX, BHMT, C1QBP, CACNA1D, CALD1, CANX, CCN2, CCNG1, CD164, CD69, CD93,
CD99, CDC42SE1, CDH19, CDH6, CDK2, CDKN2A, CHAC1, CHD1, CHGB, CHMP5, CKS2, CLIC4, CNN3, CNPY3, COL4A1, COL4A2, CRABP2, CREG1, CRISPLD2, CSNK1A1, CTH, CTNNAL1, CTNNB1, CTSE, CUL3,
CX3CR1, CXCL10, CXCL9, CYB5A, CYCS, CYP11A1, CYP1A1, CYP2J2, DDX3X, DDX60, DHCR24, DHRS2, DKK3, DMD, DNAJB9, DNAJC6, DUSP6, EIF1AY, EIF2S3, EIF3M, EIF5, EIF5A, ELL2, ELOC, ERBB3,
EXT1, FABP5, FABP7, FAM13B, FANCL, FAR2, FEZ1, FGL2, FHL1, FN1, FNBP1, FOLR1, FOXF1, FST, FSTL1, GADD45A, GAP43, GBP1, GJA1, GLUD2, HERPUD1, HLA-DPA1, HLA-DPB1, HLA-DRA, HMGCS1,
HMOX1, HNRNPAB, HNRNPK, HSD17B6, HSPA4, HSPA5, HSPA9, HSPB8, IFI27, IFI44, IFI44L, IFI6, IFIT1, IFITM1, IFITM2, IFITM3, IGFBP5, IRF8, ISG15, ITGA6, ITPRID2, JCHAIN, KPNA2, KRT19, KRT23,
LAPTM5, LCP1, LGALS1, LGALS3BP, LGALS4, LYZ, MAB21L2, MAL, MARCKS, MATR3, MCAM, MCL1, MGST2, MOAP1, MTRR, MX1, MZB1, NEDD9, NEFM, NPM1, NPR3, NR4A2, NREP, OAS2, OAS3,
OGT, OLFML2A, PAICS, PARVA, PBX3, PCLAF, PCNA, PCSK6, PDGFA, PDLIM3, PDZD2, PEG10, PIP, PJA2, PLAAT3, PLAT, PLS3, POLR2K, POSTN, PPP2CA, PRPH, PRUNE2, PSAT1, PTP4A1, PXDN,
RAB1A, RABGGTB, RAD21, RAP1A, RAPGEF5, RBBP4, RBM34, RBM39, RCBTB2, REEP1, RGS1, RGS4, RGS5, RPF1, RPIA, RPS27L, RSL24D1, RTN2, S100A7, SAMD4A, SCD, SCG2, SCGB1D2, SCGB2A1, SERINC1,
SERPINB2, SERPINB9, SFMBT1, SGPP1, SLC16A1, SLC17A3, SLC25A32, SLC38A1, SLC38A2, SLC7A5, SORBS1, SORL1, SPINK1, SPRY2, SPRY4, SPTBN1, SQLE, SRGN, SRSF1, STK10, SUN1, SYBU, SYPL1, TBCB, TFAP2A,
TFRC, THBS1, TMED10, TMEM230, TNNC1, TOB1, TOMM20, TOMM22, TOX, TRIM22, TSPAN7, TXNL4B, UBE2B, UBR5, UFM1, UGT2B28, VASP, YME1L1, ZC3H15, ZFAND5, ZFP36, ZFR

Set: A-61603
